Gene set: CPC012 HT29 6H-BRD-K87909389-10.0
Species: Homo sapiens
Database: Enrichr library LINCS L1000 Chem Pert
Set type: genes differentially expressed after treatment with a drug or compound
Resource: https://clue.io/

Up-regulated or higher (53):
ANXA2P1, ANXA2P2, ARHGAP19, CAPN9, CDK10, CEP68, CEP72, CFI, CFLAR, CLU, COCH, CPNE6, DCAF11, DECR2, DGCR6L, DOCK6, DTX2, ECEL1, EIF4G2, GNG5, GPRASP3, HAX1, HBB, HLA-G, HNRNPA3,
HTR3A, IDH3G, IER3IP1, IFNW1, IGF2R, IGFALS, IL22RA1, JUN, KBTBD11, KCND3, KLK13, LETM1, LIMK2, MIA2, NOTCH2, NPY, NR0B1, NR3C1, NR4A3, OLFML2B, PLCE1, PRPSAP2, PTMA, RADX, TAF1D,
TCF12, TRAPPC3, TRPM3

Down-regulated or lower (143):
- MAP2K5 (mitogen-activated protein kinase kinase 5)
- ACTL7A (actin like 7A)
- ARL1 (ARF like GTPase 1)
- CREBBP (CREB binding lysine acetyltransferase)
- CALU (calumenin)
- COPS7A (COP9 signalosome subunit 7A)
- AICDA (activation induced cytidine deaminase)
- DPP6 (dipeptidyl peptidase like 6)
- GGTLC2 (gamma-glutamyltransferase light chain 2)
- TSR3 (TSR3 ribosome maturation factor)
- NNT (nicotinamide nucleotide transhydrogenase)
- ICAM1 (intercellular adhesion molecule 1)
- BNC2 (basonuclin zinc finger protein 2)
- PSMC6 (proteasome 26S subunit, ATPase 6)
- CDH1 (cadherin 1)
- KLHL21 (kelch like family member 21)
- HROB (homologous recombination factor with OB-fold)
- EED (embryonic ectoderm development)
- DPYD (dihydropyrimidine dehydrogenase)
- IFNA2 (interferon alpha 2)
- CASKIN2 (CASK interacting protein 2)
- CEP97 (centrosomal protein 97)
- PSMD2 (proteasome 26S subunit ubiquitin receptor, non-ATPase 2)
- GABRA4 (gamma-aminobutyric acid type A receptor subunit alpha4)
- TIMP2 (TIMP metallopeptidase inhibitor 2)
- PVRIG (PVR related immunoglobulin domain containing)
- EML3 (EMAP like 3)
- HS6ST1 (heparan sulfate 6-O-sulfotransferase 1)
- SPAG7 (sperm associated antigen 7)
- RAB3GAP1 (RAB3 GTPase activating protein catalytic subunit 1)
- DOK5 (docking protein 5)
- CRB1 (crumbs cell polarity complex component 1)
- TP53BP1 (tumor protein p53 binding protein 1)
- RPN1 (ribophorin I)
- DHRS2 (dehydrogenase/reductase 2)
- GRB10 (growth factor receptor bound protein 10)
- GLUD2 (glutamate dehydrogenase 2)
- ADAMTS7 (ADAM metallopeptidase with thrombospondin type 1 motif 7)
- CYLD (CYLD lysine 63 deubiquitinase)
- DNAL4 (dynein axonemal light chain 4)
- SKIC2 (SKI2 subunit of superkiller complex)
- CCT8 (chaperonin containing TCP1 subunit 8)
- AUH (AU RNA binding methylglutaconyl-CoA hydratase)
- CTF1 (cardiotrophin 1)
- ZNF586 (zinc finger protein 586)
- JMJD6 (jumonji domain containing 6, arginine demethylase and lysine hydroxylase)
- ABCA5 (ATP binding cassette subfamily A member 5)
- CRIM1 (cysteine rich transmembrane BMP regulator 1)
- CPOX (coproporphyrinogen oxidase)
- COL8A1 (collagen type VIII alpha 1 chain)
- COL10A1 (collagen type X alpha 1 chain)
- STAT5B (signal transducer and activator of transcription 5B)
- BNIP3L (BCL2 interacting protein 3 like)
- ARPC2 (actin related protein 2/3 complex subunit 2)
- APEH (acylaminoacyl-peptide hydrolase)
- ARHGAP35 (Rho GTPase activating protein 35)
- ASB1 (ankyrin repeat and SOCS box containing 1)
- AVPR2 (arginine vasopressin receptor 2)
- CTSD (cathepsin D)
- SH3BP5 (SH3 domain binding protein 5)
- TCERG1 (transcription elongation regulator 1)
- KLF9 (KLF transcription factor 9)
- EDA (ectodysplasin A)
- HSF1 (heat shock transcription factor 1)
- ARHGAP25 (Rho GTPase activating protein 25)
- AURKA (aurora kinase A)
- JADE2 (jade family PHD finger 2)
- GOSR1 (golgi SNAP receptor complex member 1)
- DAXX (death domain associated protein)
- ABCD2 (ATP binding cassette subfamily D member 2)
- CHIC2 (cysteine rich hydrophobic domain 2)
- ASIC2 (acid sensing ion channel subunit 2)
- ACAA1 (acetyl-CoA acyltransferase 1)
- HEMK1 (HemK methyltransferase 1, mitochondrial release factors N(5)-glutamine)
- CLPTM1 (CLPTM1 regulator of GABA type A receptor forward trafficking)
- CAV2 (caveolin 2)
- CIC (capicua transcriptional repressor)
- CTRL (chymotrypsin like)
- DEGS1 (delta 4-desaturase, sphingolipid 1)
- KIF14 (kinesin family member 14)
- NUS1P3 (NUS1 pseudogene 3)
- NOS3 (nitric oxide synthase 3)
- HAND2 (heart and neural crest derivatives expressed 2)
- RECK (reversion inducing cysteine rich protein with kazal motifs)
- GUCA1A (guanylate cyclase activator 1A)
- IQGAP1 (IQ motif containing GTPase activating protein 1)
- MAP3K4 (mitogen-activated protein kinase kinase kinase 4)
- CAV1 (caveolin 1)
- CCN2 (cellular communication network factor 2)
- PTK2B (protein tyrosine kinase 2 beta)
- OXA1L (OXA1L mitochondrial inner membrane insertase)
- GJB1 (gap junction protein beta 1)
- PPIL2 (peptidylprolyl isomerase like 2)
- SLC25A14 (solute carrier family 25 member 14)
- ELF5 (E74 like ETS transcription factor 5)
- COL9A2 (collagen type IX alpha 2 chain)
- ARSD (arylsulfatase D)
- SOX11 (SRY-box transcription factor 11)
- CACNB1 (calcium voltage-gated channel auxiliary subunit beta 1)
- EDNRB (endothelin receptor type B)
- CD84 (CD84 molecule)
- DDIT4 (DNA damage inducible transcript 4)
- FGFR2 (fibroblast growth factor receptor 2)
- CUL4B (cullin 4B)
- TMCO1 (transmembrane and coiled-coil domains 1)
- GNG11 (G protein subunit gamma 11)
- MIF (macrophage migration inhibitory factor)
- ABCA6 (ATP binding cassette subfamily A member 6)
- CTNND1 (catenin delta 1)
- HLTF (helicase like transcription factor)
- DVL3 (dishevelled segment polarity protein 3)
- FAM149A (family with sequence similarity 149 member A)
- CASP3 (caspase 3)
- DNALI1 (dynein axonemal light intermediate chain 1)
- DCTD (dCMP deaminase)
- GPX7 (glutathione peroxidase 7)
- ALX3 (ALX homeobox 3)
- CYP27B1 (cytochrome P450 family 27 subfamily B member 1)
- SMNDC1 (survival motor neuron domain containing 1)
- TASOR2 (transcription activation suppressor family member 2)
- LIPA (lipase A, lysosomal acid type)
- AKAP13 (A-kinase anchoring protein 13)
- METRN (meteorin, glial cell differentiation regulator)
- BCAT2 (branched chain amino acid transaminase 2)
- ARIH2 (ariadne RBR E3 ubiquitin protein ligase 2)
- DPF2 (double PHD fingers 2)
- HHEX (hematopoietically expressed homeobox)
- MAPKAPK2 (MAPK activated protein kinase 2)
- AQP1 (aquaporin 1 (Colton blood group))
- FKSG49 (hepatocellular carcinoma-associated antigen HCA25b)
- PARP1 (poly(ADP-ribose) polymerase 1)
- ABCF1 (ATP binding cassette subfamily F member 1)
- PLCB3 (phospholipase C beta 3)
- GRIN2C (glutamate ionotropic receptor NMDA type subunit 2C)
- EIF4A1 (eukaryotic translation initiation factor 4A1)
- FOXA2 (forkhead box A2)
- AMDHD2 (amidohydrolase domain containing 2)
- CARMIL1 (capping protein regulator and myosin 1 linker 1)
- HDAC6 (histone deacetylase 6)
- STAT3 (signal transducer and activator of transcription 3)
- PPAT (phosphoribosyl pyrophosphate amidotransferase)
- ELAC1 (elaC ribonuclease Z 1)
- CACNA1I (calcium voltage-gated channel subunit alpha1 I)
